Human meniscus 40 years vs 55 years GSE45233 aging:209
Homo sapiens, Enrichr library Aging Perturbations from GEO

Study: GSE45233
Set type: genes differentially expressed between older and younger samples
Resource: http://www.ncbi.nlm.nih.gov/geo/

Up-regulated or higher (280):
PRDX6, MYL12B, S100A10, HILPDA, PPT1, EMP1, SERINC1, CRIP1, RAN, TMEM183BP, CFL1, GMFB, RPS3, CCN5, MS4A6A, PRSS23, COX6C, PSMB3, RAB10, GPX3, ADIRF, HSPA8, SELENOF, SLC66A3, MMADHC,
TM4SF1, ERRFI1, LXN, RHOA, RPSAP9, RPS27, B2M, GHITM, TMEM258, IFI6, CAV1, CFD, CD24, GNG11, ARPC5, PPA1, MMP3, RNA18S5, CHCHD2, CALM1, PLAU, ITGB2, TMEM126B, RHEB, MRPL36,
UQCRHL, PET100, IFITM3, HMGN4, VCAM1, YPEL5, LCP1, RALB, CLIC1, RSL24D1, GUK1, VDAC3, RPL11, SNORD3D, ZMPSTE24, TXN, DIO2, HLA-DRB3, SNRPD2, TRAM1, CMC2, DSTN, TMBIM4, PPP1CC, AHNAK,
PRNP, OST4, EFHD2, SNHG5, ROMO1, RPS23, IFITM2, CD44, ARF4, CST3, BUD31, UBB, RERG, DAZAP2, SNORD3A, ATP5PO, NDUFB2, HSP90AA1, PSMB6, CALM2, NDUFB5, C1orf54, AP1S2, EFEMP1, DNAJC8,
HLA-B, PSMA5, SLN, CCL2, COPS5, SLC25A39, TRAK2, RPL6, C12orf57, CPNE3, DEPP1, SRP9, S100A9, LSM1, SAT1, LMO4, LAMTOR4, RPL23, TUBA1C, HBA2, UBE2Q2, RPL21, GSTO1, YBX1, CYP4V2,
IFITM1, RTF2, REXO2, MRPS6, ATP5MG, CSF1R, NUCB2, TOMM7, ALOX5AP, CEBPD, STRAP, GTPBP4, CDC26, EIF3I, DERA, RPL19P12, CD70, PFDN5, SMIM19, CAPZA2, NDUFB3, LUM, DOCK11, NSA2, DDIT4L,
DPT, SPARCL1, YWHAH, RPS26P11, FSTL1, MAMDC2, COLEC12, VAMP8, RPS10, BTG1, DNAJC15, HSBP1, SRGN, SEC11A, RPS13, COXFA4, MX1, NPC2, MYL12A, RPS26, ACKR3, UGDH, ARL6IP5, NFIB, IFT38,
NDP, PLS3, PSME2, IGFBP3, S100A6, ARHGDIB, HLA-DRB1, ENO1, TMED2, GDI2, HLA-DRA, SNX3, RPL36AL, GTF3A, PTPN11, IQGAP1, SOD1, TMEM59, RGS2, SARAF, TMEM14C, RNASET2, TGFBR3, HLA-E, RPS18,
LGALS1, CYP1B1, PSMC2, DAD1, HSP90B1, RIN2, PSMB10, ANP32B, CD14, MYL6, ANGPTL4, MDH1, CLEC3B, EMC3, IGFBP6, RPL13A, GLRX, DNAJA1, LDHA, HBA1, SNRPG, S100A8, TMCO1, RPL10A, ANXA1,
EZR, PSMB1, PCNP, SELENOM, PGRMC1, CETN2, VDAC1, TYROBP, C1QB, RPS3A, VPS29, YWHAQ, RNA28S5, CHURC1, SLC25A5, ATP5F1A, RNASE1, HLA-DRB6, EIF4G2, RPL35, HLA-DMA, TUBA1A, F5, NCOA4, PROS1,
H2AZ1, METAP2, ITGAE, CAB39, DYNLL1, HLA-DMB, TIMP1, RPS27L, COX4I1, GLUD1, TXNIP, IFI27, ATP5PD, CNIH1, CAP1, FAM107B, C5orf15, PLBD1, COX5A, HEXB, HLA-DRB5, FHL1, OAZ1, TUBA1B, HBB,
PSME1, PSMC1, RBX1, PSMA6, SULF1

Down-regulated or lower (320):
PFKFB3, CTSL, SQSTM1, ISLR, COL5A2, ITGA5, F2R, FGFBP2, PDE4C, PMEPA1, NT5DC2, CHSY3, RING1, MANF, EMP3, ZNF14, SLC71A3P, COL8A1, PJA2, FMOD, SLC25A51, CMIP, EIF4A2, FTL, CKAP4,
MT1A, MXRA5, RRAGA, JTB, CHST3, SLC16A3, FAP, CHST6, ALKBH5, CD81, LAMP1, COL5A1, SEPTIN9, NUCB1, RPS9, TRMT112, SLC35B2, MSN, DSG2, MIF, PAPSS2, NFIX, MYH9, GFRA2, FBLN1,
APCDD1L, LPP, NGF, CD99, KIF13B, MARCKS, CCND2, ATP6V1B2, COL2A1, SFRP4, SRPX2, RPL27A, CILP, LRRC32, MAGED1, CXXC5, ACTN1, GNAI2, MDH2, VCL, TGFB3, LHFPL6, ITGA10, ENO2, RNF144A,
CTSB, RPS29, GLG1, P3H2, COL11A1, CLSTN1, SPOCK1, ITGB5, RACK1, FSCN1, COL6A3, CEBPB, DEFB1, LOC613037, LRP10, GNPDA1, TPT1, CTSK, SPARC, FLNC, ITPR3, NBL1, RAB5B, ABI3BP, PDCD7,
NME4, CD276, SERPINH1, GABPB2, CREB3L2, SLC39A14, AOC4P, DCN, TCEAL2, BMS1P1, CAMK2N1, COMP, BRI3, COX7C, RAMP2-AS1, WBP2, RRBP1, TTC3, ZCCHC14, RPLP1, IL11, ITIH5, BASP1, SEC61A1, TIMP4,
SCG2, SERPINA3, ANGPTL2, JUND, ZDHHC8, CRISPLD2, SOX9, MATN2, RPL13AP5, FCGBP, CLEC3A, RPS20, CYB5R3, CILP2, NOP53, CCN2, RGS1, CALM3, DUSP1, FGFRL1, GAS1, TSC22D1, TMEM43, NBPF9, SCD,
CTNNA1, SERPINA1, RPL13AP20, FOXC1, DCHS1, CSRP2, SCRG1, CHPF, IQSEC1, GAS6, MMP11, SERPINE2, CALU, CRTAC1, FERMT2, UBA52, QRFPR, RPS12, NREP, MYH10, CDC37, COL1A1, LASP1, TSC22D3, ROCK2,
PMP22, IRAK1, THBS2, SBSPON, SPP1, CD248, TSKU, LAMC1, PSAP, MAFB, TMED3, COL16A1, COL8A2, SURF4, ECRG4, CD55, SERPINE1, RAB31, VCAN, IGF2R, RALA, CDH2, COL6A2, PLTP, COXFA4L2,
CDKN1A, MT1G, TSPAN9, ACTA2, GOLGA3, POLR2A, SYNDIG1, GBP2, TPM1, MGP, BNIP3, NUAK1, PCBP1, VGLL4, PXDN, ZFAND5, HTRA1, COL1A2, PIK3R2, MEG3, SH3PXD2B, ID2, MT1X, POSTN, COL15A1,
SLC2A1, CTHRC1, EIF4B, DUSP19, ATP6V1A, XTBD1, CNN3, JUN, FNDC1, TNFRSF11B, SRRM2, PTGES, ITM2C, PLOD1, COL7A1, SMOC2, CHAD, TIMP3, EEF2, ATXN2, COLGALT2, MSH3, EVL, IER3, TMSB10,
ACTB, TIMP2, SPON1, DARS1, RPL31, RN7SL1, TNC, MFGE8, TNS3, PCOLCE2, LOC729603, RGCC, TPI1, ADM, MCMDC2, PRG4, ZMAT3, PIEZO1, TAGLN, MT2A, SOX8, CCN1, BHLHE40, COL9A2, RPL27,
NPIPB5, CSTB, PDGFRB, ZMIZ1, CADM1, PGM1, RPS5, COL6A1, EIF1, RPL37A, RPS25, SPON2, SLC16A12, TUBB2B, ITPK1-AS1, CSNK1G2, RPL3, CIRBP, GNB1, EEF1A1, H19, PPP1R3C, DDIT4, TMEM158, RABAC1,
SUN2, ITGA11, VKORC1, NPC1, CTDSP2, GNAS, GALNT18, EEF1D, KCNH6, IGFBP7, THBS4, AHNAK2, IGFBP5, AEBP1, RPS19, ARHGAP1, VASN, RPL24, TENT5A, RPS16
